Organism: Homo sapiens
Source: Enrichr library LINCS L1000 Chem Pert
Set type: genes differentially expressed after treatment with a drug or compound
Resource: https://clue.io/

Up-regulated or higher (68):
- ACTG1 (actin gamma 1)
- ACTL7A (actin like 7A)
- ADAMTS7 (ADAM metallopeptidase with thrombospondin type 1 motif 7)
- AGO2 (argonaute RISC catalytic component 2)
- AKR1B1 (aldo-keto reductase family 1 member B)
- AKT1 (AKT serine/threonine kinase 1)
- AMDHD2 (amidohydrolase domain containing 2)
- APOA1 (apolipoprotein A1)
- ARHGAP28 (Rho GTPase activating protein 28)
- ARHGAP35 (Rho GTPase activating protein 35)
- ART3 (ADP-ribosyltransferase 3 (inactive))
- ATG9A (autophagy related 9A)
- ATXN2L (ataxin 2 like)
- BEX4 (brain expressed X-linked 4)
- CA14 (carbonic anhydrase 14)
- CAST (calpastatin)
- CBR3 (carbonyl reductase 3)
- CBS (cystathionine beta-synthase)
- CCDC59 (coiled-coil domain containing 59)
- CCND2 (cyclin D2)
- CCT8L2 (chaperonin containing TCP1 subunit 8 like 2)
- CD58 (CD58 molecule)
- CD84 (CD84 molecule)
- CDK13 (cyclin dependent kinase 13)
- CPD (carboxypeptidase D)
- CREB3L1 (cAMP responsive element binding protein 3 like 1)
- CTRB2 (chymotrypsinogen B2)
- CYP1A2 (cytochrome P450 family 1 subfamily A member 2)
- CYP2C9 (cytochrome P450 family 2 subfamily C member 9)
- DCTD (dCMP deaminase)
- DDX18 (DEAD-box helicase 18)
- DERA (deoxyribose-phosphate aldolase)
- DIPK2B (divergent protein kinase domain 2B)
- DNAAF2 (dynein axonemal assembly factor 2)
- DTNB (dystrobrevin beta)
- EN1 (engrailed homeobox 1)
- GLCE (glucuronic acid epimerase)
- GNL3L (G protein nucleolar 3 like)
- GP2 (glycoprotein 2)
- HTR3A (5-hydroxytryptamine receptor 3A)
- HTR5A (5-hydroxytryptamine receptor 5A)
- IFT74 (intraflagellar transport 74)
- ITCH (itchy E3 ubiquitin protein ligase)
- ITGA2B (integrin subunit alpha 2b)
- JPT2 (Jupiter microtubule associated homolog 2)
- KERA (keratocan)
- KLF9 (KLF transcription factor 9)
- LITAF (lipopolysaccharide induced TNF factor)
- MACROH2A1 (macroH2A.1 histone)
- NALF2 (NALCN channel auxiliary factor 2)
- NPAS2 (neuronal PAS domain protein 2)
- NR0B1 (nuclear receptor subfamily 0 group B member 1)
- NR0B2 (nuclear receptor subfamily 0 group B member 2)
- NR4A2 (nuclear receptor subfamily 4 group A member 2)
- PAX4 (paired box 4)
- PLXNB2 (plexin B2)
- PRDM2 (PR/SET domain 2)
- PTK2B (protein tyrosine kinase 2 beta)
- PTMA (prothymosin alpha)
- RASGRP2 (RAS guanyl releasing protein 2)
- RGS10 (regulator of G protein signaling 10)
- RPS6KA1 (ribosomal protein S6 kinase A1)
- TAF1A (TATA-box binding protein associated factor, RNA polymerase I subunit A)
- TBC1D1 (TBC1 domain family member 1)
- TBC1D31 (TBC1 domain family member 31)
- TMEM97 (transmembrane protein 97)
- URI1 (URI1 prefoldin like chaperone)
- ZNF148 (zinc finger protein 148)

Down-regulated or lower (156):
ABCB6, ABCC8, ABCE1, ACKR4, ACOX1, ACSF2, ADCY2, ADH5, ADO, AKR1C2, ALDH4A1, ALOX5AP, ANK1, APRT, ARHGAP15, ARHGAP32, ARHGAP33, ARPP19, ASAP3, ASGR1, ASRGL1, ATP2A3, ATP8A1, AURKA, BATF,
BHLHE40, BIRC3, BMP3, BRD4, BUB1, CA12, CALM1, CALM3, CBFA2T2, CCDC91, CCL11, CCNA2, CD7, CDC45, CDH4, CDH6, CDHR1, CDK1, CDK5RAP3, CENPC, CEP72, CFP, CHERP, CIB2, CLEC16A,
CLEC4A, CLEC7A, CNOT3, CNOT8, COPZ2, CPNE6, CSHL1, CSNK2A1, CSPG4, CTR9, CTSD, CYP2A7, DECR2, DHRS2, DLGAP1, DNMT3L, DNPH1, DOCK2, DOT1L, DPY19L2P2, DSG2, EGOT, EIF3M, EIF5A, EML3,
FNDC4, FOXO4, GAPDH, GAR1, GNG13, GPC1, GRID2, GRIP2, GRM4, H4C4, HAX1, HBB, HFE, HHLA1, HOXB8, HOXD10, HSD17B11, HSPH1, IGFBP1, IL22RA1, ITGAE, JMJD7, KDELR3, KDM6A, KIF5C,
KIR2DL2, KLK2, KNOP1, KRT10, KXD1, LILRB2, LINC00574, LINC03124, LPCAT4, MAP1LC3C, MAP9, MEAK7, MELK, MFSD1, MNAT1, NAV2, NAXD, NCKAP1, NET1, NOAZFP, NOTCH1, NRF1, NRSN2, NRTN, NUP133,
NUP98, OAZ2, P2RY2, PPP1R3A, PTGER3, PTGES, PTPN21, RADX, RAP1GAP, RBM15B, RETREG2, RFC2, RRP8, RUFY3, SDHAF3, SNCA, STIMATE, TBC1D9, TCF3, TEFM, THAP11, TLR4, TSEN2, ZNF132, ZNF318,
ZNF586, ZNF783, ZNF79, ZNHIT2, ZNHIT3, ZNHIT6

Gene list: CPC018 SKB 24H-cycloheximide-10.0
